Organism: Mus musculus
Source: Enrichr library RNAseq Automatic GEO Signatures Mouse
Set type: genes differentially expressed between conditions of a GEO RNA-seq study

Up-regulated or higher (250):
Agfg1, Chst15, Myrf, Sipa1, Lmo2, Txnip, Pitx2, Dact1, Rnaset2b, Ap3b2, Ccdc88b, Irak2, Ror2, Prickle1, Rflnb, Lrrn4, Fjx1, Adm, Ltbp3, Rap1gap2, Tet2, Gdpd5, Mmd, Csn3, Alpl,
Tcf15, Mllt6, Fgf4, Llgl2, Enpp4, Tle6, Slc35g1, Pgpep1, Zcchc24, Plk3, Ccdc88c, Irf1, Rab11b-ps2, Sema7a, Tfap2c, Kcnj12, Plin2, Trh, Prmt2ip, Wdr81, Stra8, Hip1r, Gprc5c, Esrra, Hoxb1,
Gadd45a, Sox2, RP23-62O7.9, Atf3, Mycn, Ptpru, Cep55, Nr6a1, Fbln1, Rarb, B3gnt7, Gm2423, Rbp1, Mindy1, St6galnac4, Fndc5, Ca2, Rock2, Chd7, Nodal, Mecom, Gbx2, Dixdc1, Hivep2, Samtor,
Tmed2b, Tmprss2, Myo10, Jmjd1c, Dusp9, Jund, Pdcl3, Hoxb3, Nkx1-2, Flrt3, Nectin2, Gm18588, Acp5, Lrrc10b, Cggbp1, Tgm2, Foxp1, Glis2, Agrn, Chsy1, Plekha6, AI661453, Mpzl2, Sytl4, Mmp9,
Arg1, Fgfr2, Nudt4, Cgnl1, 2810459M11Rik, Mkrn1, Etnk2, Pced1b, Gse1, Hoxa1, Il17rd, Plpbp, Boc, Lefty1, Pdgfra, Fam169a, Iqgap3, Efnb1, RP23-220F20.2, Sertad4, Rgma, Kif26a, Ndst1, Plpp3, Mcl1,
Tbx3, Igfbp2, Tal2, Metrn, Slc2a1, Ier5l, Kit, Oaf, Mnx1, Slc2a3, Ngfr, Dusp14, Kcna2, Lrrk1, Gpatch2, Ccn2, Dhrs3, Afdn, Taf4, Psd2, Nrip1, Cyp26a1, Cntfr, Sox13, Zswim6,
Ggt1, Il10rb, Tamalin, Rasl10b, Btbd17, Plekhg6, Hoxb2, Prex1, Slc4a7, Nt5e, Cdx1, Arhgef5, Abl1, Rufy2, Spsb1, Erf, RP24-370L8.11, Ski, Lypd6, Chd9, mt-Nd3, Lgi2, Zfp503, Nbl1, Epb41l1, Dact2,
Gspt2, Epha2, Ctdsp2, Gm7335, Oprd1, Sh2d5, Mbp, Scn4b, Skap2, Pimreg, Lrig1, Wnt8a, Adgre5, Pdgfrb, Hhip, Hadhb, Tshz1, Fgf3, Oxnad1, Rara, Meis2, Prdm1, Baz1b, Upp1, Kcna5,
Baiap2l1, Pbx2, Dleu7, Itga3, Dock6, Tle2, Cfl2, Rab20, Adgra2, Gpx4, Skil, 2510009E07Rik, Tjp2, Gm14633, Zfp827, Unc119b, Uck1, Eras, Scn2b, Bcl3, Cabp1, Lzts2, Letmd1, Pim1, Spred1,
Dusp5, Pfkfb3, Rin2, Dlx3, Camk2n1, Zfhx3, Spred2, Wdr91, Zfp703, Srcin1, Hoxa5, Csrp1, Hoxa2, Fam117a, Zfp654, Vezf1, Ppl, Ncoa3, Bhlhe40, Epn2, Rps6ka4, Homer3, Fgf15, Mdk

Down-regulated or lower (250):
A130010J15Rik, Ablim1, Adamts15, Adamts3, Adamts9, Adgrl1, Adra2b, Afap1, Ahnak, Akna, Amot, Ankrd50, Arhgef17, Arid3b, Arid5b, Atxn2l, AW822252, B3gnt5, B4galt1, B4galt6, Bahcc1, Bahd1, Bcl11a, Bcor, Bicral,
Bmp2, Bmpr2, Btg1, Cbln2, Cbx3-ps6, Ccdc50, Ccdc8, Cd44, Cd55, Cdan1, Cdkl5, Cdkn1b, Cer1, Chml, Chmp4c, Chrna9, Cited2, Cntn2, Cpeb2, Cx3cl1, Ddit4, Ddr1, Dennd2c, Dipk2a, Dlc1,
Dll3, Dpysl5, Dusp4, Duxbl1, Efna3, Enc1, Eomes, Epha7, Epm2aip1, Erdr1x, Evx1, Fam110b, Fgf5, Fgf8, Fign, Flnb, Flnc, Fn1, Foxa2, Foxb1, Foxd3, Foxj1, Foxj2, Frat2, Frs2,
Frzb, Fst, Fzd10, Gcnt2, Gm10146, Gm10163, Gm13436, Gm14292, Gm14305, Gm45140, Gm5784, Gm6829, Gm8186, Gsk3b, Has3, Hcfc1, Hdx, Helz, Hs3st3b1, Huwe1, Iars1, Id1, Ier5, Igfbp3, Igsf10,
Igsf9b, Inava, Irs1, Irs4, Isl1, Itga5, Itgb8, Jag1, Jph4, Kcna1, Kcnj3, Kitl, Klf5, Klf6, Klhl6, L3mbtl3, Lamb1, Larp7, Lbh, Lef1, Lfng, Lhx1, Lipg, Lratd1, Lratd2,
Lrig3, Lrrc4, Lzts1, Mab21l2, Magel2, Man2a1, Map1a, Mars2, Med13, Mesp1, Mesp2, Mest, Mfap3l, Mical1, Msgn1, Msx1, mt-Nd4, mt-Nd5, Mtcl3, Myadm, Myb, Mycl, Nab2, Naip6, Nfat5,
Nlrp12, Myc, Arc, Notch1, Notch3, Nr4a1, Nrarp, Nynrin, Otx2, Pan3, Pbx3, Pcdh18, Pcdh7, Pdp1, Pdxk, Peg10, Pgr, Pik3c2b, Pkp2, Plec, Plekhf2, Plekhg3, Pmaip1, Podxl, Prob1, Prr12,
Prr18, Prrc2a, Prrc2c, Prrg4, Ptch1, Pwwp3b, Pxdc1, Rab8b, Rdh10, Rfx3, Rgmb, Rgs17, Rhbdf1, Rlim, Rnd3, Rnf19a, Rpl10-ps3, Rpl39-ps1, Rps6ka5, Rragd, Rreb1, Rspo3, Sall1, Sall3, Samd4b,
Cd36, Sesn3, Sp5, Sgk1, Shank3, Shc4, Shroom2, Sirpa, Six5, Slc46a3, Slitrk2, Smim10l2a, Sms-ps, Socs2, Sox17, Spry1, Srebf2, Srrm2, Srrm4, St8sia4, Stxbp5, Tbx6, Tdrd5, Tex15, Tgif1,
Thbs1, Tiam2, Tle4, Tll1, Tmem200a, Tnks, Tnrc18, Trim67, Trmt112-ps2, Tsc22d2, Vcan, Vim, Vrtn, Wnk1, Wnt3, Zfp322a, Zfp36l2, Zfp516, Zfp608, Zgrf1, Zic2, Zic3, Zic5, Zmat3

Gene set: Retinoic Acid Neuromesodermal Progenitors GSE83251 1
Study: GSE83251
